6hr ibuprofen
Rattus norvegicus, Enrichr library TG GATES 2020

Set type: genes differentially expressed in rat or human cells and tissues after a compound
Resource: https://toxico.nibiohn.go.jp/english/

Genes (388):
Tfrc, Zfp354a, Chpf2, Cav2, Slc16a6, Fpgs, Heatr4, Abcc2, Vnn1, Gtpbp4, Cpt1b, Lpcat3, Zfp267, Il1r1, Tsr1, Acot12, Sun2, Slc25a42, Mdm4, Vcl, Slc25a32, Rell1, Acot7, Nat8, Ablim3,
Hes6, Gys2, Popdc2, Fitm2, Epb41, Lpin1, Hnrnpu, Ppp2r2d, Prpf4b, Dnajc12, Mcm10, Bfar, Crat, Shld2, Nbn, Tp53i13, Fnip1, Chd7, Vwa8, Slc4a4, Pi4k2a, Nfe2l2, Por, Angptl4, Aspg,
Gucy1b2, Abca1, Rnf144b, Dnaaf9, Gtf3c3, Mknk2, Slc22a5, Abhd13, C11h21orf91, Crls1, Golm1, Fbxo5, Ldaf1, Mphosph10, Acot3, Rprm, Bmal1, Hsdl2, Yars2, Pgam5, Hadha, Oaf, Slc22a23, Tm4sf4, Pnpla8,
Tsc22d2, mt-Co1, Alas1, Cnpl, Usp46, Slbp, Pank1, Higd1a, Polr1a, Ablim1, Aldh1a7, Klf10, Zfp518b, Hnf1b, Timm8a1, Ube2g2, Tnfaip2, Rcan2, Cdh17, LOC100912093, Chek1, Acot1, Rbm39, Hectd1, Hnrnpa1,
Acaca, Ehhadh, Fkbp5, Usp2, Aqp8, Nr1d1, Rtn3, Edem1, Pgrmc2, Ak4, Optn, N4bp2l1, Bbs2, Hsph1, Aig1, Def8, Fam149a, Ndufaf4, Srsf2, Rbp1, Ppara, Gas5, S1pr1, Crebl2, Pim3,
Lysmd2, Enc1, Foxo1, Dhcr7, Lpin2, Spsb4, Elovl6, Zfp395, Mdfic, Lactb2, Dcaf6, Exph5, Pabpn1, Slc25a20, Nceh1, Xiap, LOC102554026, Ankrd44, Pex3, Ccnl2, Aldh3a2, Mical3, Acot4, Plekhf1, Ptgr2,
Npas2, Odc1, Pex11a, Chka, Slc25a51l1, Abhd16a, Pmvk, Gck, Sult1c2a, Tor3a, Plin2, Ppm1k, Bmf, Slc38a2, Cd14, Rnf6, Riox1, Eif1a, Epb41l1, Csnk1d, Dcaf13, Gtf2b, Ncoa5, Ech1, Cmtm8,
Itgae, Nr3c1, Mbnl2, Lepr, Pfkfb1, Spring1, Slc16a1, Hycc2, Rapgef4, Cldn10, Nacc2, Pdxp, Cd63, Dixdc1, Dact2, Apoa5, Cpne8, Gadd45a, Sec14l2, Gpcpd1, Ankrd28, Gde1, Lmo7, Zfp36l2, Got1,
Parp14, Id2, Pdk4, Sorbs1, Stk35, Nfkbib, Cdkn2aip, Hadhb, Eci1, Mfsd2a, Ptprf, Slc19a2, LOC102546784, Mtfr1, Map7, LOC100912031, Pafah1b1, Tead1, Ddx21, Il6r, Socs3, Tmem86a, Tollip, Rab30, AMD2,
Txlng, Mtss1, Atp1b1, Nim1k, Mga, Smco4, Ogt, Dhdds, Plin5, Galnt4, Nt5e, Nedd9, Crip2, Naa15, Klf11, Id4, Fbxw2, Stac3, Mcrip2, Cyp26b1, Mospd2, Tpcn2, Tlcd4, Hivep1, Dag1,
Cdc42ep4, Sgms1, Hes1, Acer2, Decr2, Ptpa, Cited2, Ces1d, Nr1i3, Wasl, Eef1e1, Whamm, Anks4b, Fbxo21, Atad3a, Mgll, Dot1l, Nr1i2, Coq8a, Sbno2, Pald1, Acad11, Alpl, Thg1l, Inhba,
Ccnd1, Usp10, Cyp4a1, Tomm70, Me1, Slc22a25, Baiap2l1, Caprin1, Slc6a6, RT1-M3-1, Nr2c1, Cpt2, Aco1, Psma1, Cyp4a3, Bdh2, LOC134484068, Acss2, Colq, Stk24, Gfra1, Pde4dip, Hdc, Atosa, Ednra,
Acot2, Cldn25, Gata4, Nr0b2, Inmt, Rapgef5, Sv2b, Ifgga2l1, Abtb3, Nabp1, Eci2, Arhgap24, Tmem14c, Irf6, Igfbp1, Cyp17a1, Lims2, Slc25a33, Mid1ip1, Limk2, Abhd15, Ppcs, Wipi1, Fzr1, Kdm5a,
Pld1, Nolc1, Paqr7, Hacl1, Slc24a4, Tle1, Spon2, Rhof, Zfp697, Klf15, Rtp3, Sltm, Nifk, Qpct, Abhd1, Csnk2a1, Creb3l3, Rab9a, Tsc22d1, Klf9, Iqsec1, C2h4orf46, Rbm48, Trib1, Aco2,
Pptc7, LOC100912041, Sfxn5, H6pd, Mlycd, Il1rn, Slc25a15, Glt1d1, Cd320, Rnf34, Klhl25, Ubac1, Emc6, Znrf1, Tifa, Fdft1, Ugdh, Stat3, Junb, Ugp2, Acbd6, Timm9, Ppargc1b, LOC102549942, Map7d1,
Myo5b, Arhgef19, Crot, Lrrfip1, Spidr, Lrrn4, Cdt1, Edc3, Itpr1, Chn2, Pak1ip1, Slc46a3, Gpr146
